AC-41-IB85_1uM
Homo sapiens, Harmonizome dataset NIBR DRUG-seq U2OS MoA Box Gene Expression Profiles

Dose=1uM, 25-Hydroxycholesterol, Apoptosis Inducers;IL-8 Modulators;TNF-alpha Release Inhibitors;Cholesterol Biosynthesis Inhibitors;3-hydroxy-3-methylglutaryl-CoA reductase Inhibitors targeting HMGCR, RORC, RORA (Novartis, 65094)

Link: https://pubchem.ncbi.nlm.nih.gov/compound/65094
Set type: drug perturbation
Association: gene-drug perturbation associations by differential expression of gene following drug perturbation
Measurement: gene expression by RNA-seq

Increased expression (56):
- RPS9 (ribosomal protein S9)
- COX7C (cytochrome c oxidase subunit 7C)
- VPS28 (VPS28 subunit of ESCRT-I)
- LAS1L (LAS1 like ribosome biogenesis factor)
- MYL2 (myosin light chain 2)
- SCAND1 (SCAN domain containing 1)
- TIMP1 (TIMP metallopeptidase inhibitor 1)
- ATP6V0B (ATPase H+ transporting V0 subunit b)
- HSPBP1 (HSPA (Hsp70) binding protein 1)
- GAPDH (glyceraldehyde-3-phosphate dehydrogenase)
- RABAC1 (Rab acceptor 1)
- NOC4L (nucleolar complex associated 4 homolog)
- COX8A (cytochrome c oxidase subunit 8A)
- RPL18 (ribosomal protein L18)
- RPL18A (ribosomal protein L18a)
- C19orf33 (chromosome 19 open reading frame 33)
- RPS5 (ribosomal protein S5)
- TNNI3 (troponin I3, cardiac type)
- PLEC (plectin)
- PHPT1 (phosphohistidine phosphatase 1)
- GSDMD (gasdermin D)
- KDM5B (lysine demethylase 5B)
- HSD17B10 (hydroxysteroid 17-beta dehydrogenase 10)
- SRRT (serrate, RNA effector molecule)
- KRT17 (keratin 17)
- LMNA (lamin A/C)
- MVP (major vault protein)
- FAAP20 (FA core complex associated protein 20)
- CRYAB (crystallin alpha B)
- SNRPB (small nuclear ribonucleoprotein polypeptides B and B1)
- MCRS1 (microspherule protein 1)
- YIF1A (Yip1 interacting factor homolog A, membrane trafficking protein)
- RPS11 (ribosomal protein S11)
- KRT18 (keratin 18)
- IFITM2 (interferon induced transmembrane protein 2)
- C12orf57 (chromosome 12 open reading frame 57)
- NDUFA11 (NADH:ubiquinone oxidoreductase subunit A11)
- UBB (ubiquitin B)
- ARL2 (ARF like GTPase 2)
- NME3 (NME/NM23 nucleoside diphosphate kinase 3)
- COX6B1 (cytochrome c oxidase subunit 6B1)
- LSM7 (LSM7 homolog, U6 small nuclear RNA and mRNA degradation associated)
- FAU (FAU ubiquitin like and ribosomal protein S30 fusion)
- HDAC5 (histone deacetylase 5)
- LAGE3 (L antigen family member 3)
- BSG (basigin (Ok blood group))
- PKMYT1 (protein kinase, membrane associated tyrosine/threonine 1)
- IFITM3 (interferon induced transmembrane protein 3)
- PSMB3 (proteasome 20S subunit beta 3)
- UPP1 (uridine phosphorylase 1)
- RRAS (RAS related)
- CST3 (cystatin C)
- LGALS1 (galectin 1)
- TMEM256 (transmembrane protein 256)
- TIMM17B (translocase of inner mitochondrial membrane 17B)
- GAMT (guanidinoacetate N-methyltransferase)

Decreased expression (35):
TUBB6, NDN, RTN3, RAB18, TPM1, S100PBP, DDX52, DDX5, HOXC13, SMARCC1, LMTK2, TPT1, MAGEA4, TCFL5, PITHD1, YIPF5, CUTC, MAPK14, YBX3, MECP2, PTMA, ASCC2, KTN1, RAB5IF, TPMT,
STAT6, CNBP, HNRNPA2B1, RILPL2, PTCD3, NDUFS1, MKRN2, EEF1A1, LPIN1, BAIAP3
